# ADD3

Organism: Homo sapiens
Source: Harmonizome dataset LINCS L1000 CMAP CRISPR Knockout Consensus Signatures
Set type: gene perturbation
Association: gene-gene associations by differential expression of gene A following perturbation of gene B
Measurement: gene expression by L1000 assay

adducin 3 (gamma). Adducins are heteromeric proteins composed of different subunits referred to as adducin alpha, beta and gamma. The three subunits are encoded by distinct genes and belong to a family of membrane skeletal proteins involved in the assembly of spectrin-actin network in erythrocytes and at sites of cell-cell contact in epithelial tissues. While adducins alpha and gamma are ubiquitously expressed, the expression of adducin beta is restricted to brain and hematopoietic tissues. Adducin, originally purified from human erythrocytes, was found to be a heterodimer of adducins alpha and beta. Polymorphisms resulting in amino acid substitutions in these two subunits have been associated with the regulation of blood pressure in an animal model of hypertension. Heterodimers consisting of alpha and gamma subunits have also been described. Structurally, each subunit is comprised of two distinct domains. The amino-terminal region is protease resistant and globular in shape, while the carboxy-terminal region is protease sensitive. The latter contains multiple phosphorylation sites for protein kinase C, the binding site for calmodulin, and is required for association with spectrin and actin. Alternatively spliced adducin gamma transcripts encoding different isoforms have been described. The functions of the different isoforms are not known. [provided by RefSeq, Jul 2008] (NCBI Entrez Gene Database, 120)

Increased expression (250):
CXCL8, RGS4, ANXA1, PCP4, TSPYL5, CXCL2, MT1F, LXN, UCHL1, MT1H, MT1HL1, SYNGR3, KCNJ16, SMAGP, MT1G, MAL, HS2ST1, PLCB1, VSNL1, LCN2, SYT1, GGH, MT1E, SELENOT, THBS1,
S100A8, PRKAR2B, DCK, AKAP12, TM4SF1, EMP1, RGCC, ARID4A, NCK1, GOLT1B, PPBP, MAN1A1, SELL, RGS10, AOC1, MAGEH1, CCN2, CXCL12, CXCL3, RELN, LRRN3, FABP7, KRT19, LTF, ACTA2,
CEMIP, SERPINA1, ICAM2, GNAS, EAPP, IFITM1, CDH2, B3GNT2, POSTN, CKS2, IGFBP5, MRPL33, LPAR6, CGRRF1, MT1X, MT1M, PEG3, CDC42, SERPINB2, ALDH1A1, GCA, BAALC, MAD2L1, IL6ST, ISG20,
MT2A, INHBA, PI3, VCAN, TCEAL1, S100P, BID, STEAP1, CEACAM5, KRT15, RSL24D1, AREG, TXNDC9, SPRR3, ZFAND1, SERPINA3, GAP43, SLC2A3, MOB4, GAD1, CA2, BEX1, HBD, COMMD8, COQ10B,
MPO, PLSCR1, DNAJC6, RPA3, ADPRM, BEX4, CFI, HSPA1A, MT3, PF4, IL1R2, CLEC11A, CAVIN2, S1PR1, MRPS33, UGP2, PMAIP1, THBS2, B4GALT6, HIGD1A, ZNF277, SRPX2, FAM171A1, TSPAN13, NMD3,
SPARC, CLDN10, SSR3, GNAQ, HSPE1, TPD52L1, SINHCAF, CCK, PHLDA1, UBE2B, VAMP5, PITX3, H2AC25, TNFAIP3, CTBS, SLC35G2, COX7A2L, NTM, MGAT4A, CXCL1, SH3GLB1, GALNT12, SCN3A, ERP44, SEPTIN6,
SPTSSA, ADI1, CRYAB, AZIN1, RAP1B, MRPL13, SLC25A46, FYB1, TSPAN6, NAMPT, DNAJB9, CHI3L2, ORC4, CARMIL1, NDUFS4, CXCL5, NDUFV2, C1orf54, STK38L, TGFA, FZD6, RASGRP1, EBAG9, SGK1, LEFTY1,
CNIH1, OSTF1, PDCD10, YAF2, MGP, DARS1, ATP5MC3, CALB1, IMPA1, S100A7, ROBO1, MAP1LC3B, TMT1A, ADD3, MAB21L2, FABP5, BTF3P11, NDUFB5, WASHC4, EIF3M, REEP5, THBS4, PPP2R3C, PELI2, PARM1,
CYB5R4, YPEL5, PPIF, CNOT8, IFI27, CLDN7, CDKN1A, IFI44, CYRIA, IL17RB, TIMM9, MYL12B, PKIA, CCL20, MAT2B, SELENOF, STMN2, EFEMP1, FABP4, CD58, GCH1, EPCAM, TMED5, ADM, CYTL1,
HSBP1, HERC6, MMD, NMRK1, SH2D1A, CD3D, PSME1, RFK, ATF3, CD52, HTRA1, MGST3, SAT1, ARHGEF6, S100A10, DOK5, PLSCR4, FOS, CIAO3, PRKCH, PSMA6, CHAC1, SLC38A2, SKIC8, C1QBP

Decreased expression (249):
NVL, CXCL9, LIMCH1, FIS1, MLPH, DEGS1, ZDHHC6, GNA11, MBL2, RXRA, JCHAIN, CD40, SFN, COL4A6, LDOC1, CXCL13, HPGD, LAPTM4B, SEMA3C, PBX1, ERBB3, FAM50A, SSBP2, RNASE1, KANK2,
NXN, ANXA10, REEP1, AMIGO2, CNPY3, KRT7, COL7A1, CBX1, COPA, CXCL10, TOX3, CTBP2, KRT17, MAP7, COL4A5, KIAA0930, TSKU, RRBP1, DNAJA3, PLXNB2, PDLIM1, AHNAK2, AUTS2, MFAP2, KAZN,
TPSAB1, SOWAHC, ACSL5, DAPK1, SLC6A8, KCNN4, CELSR1, CFH, S100A4, PMP22, PBX3, SCUBE2, CPS1, EIF3B, PACSIN2, PAFAH1B1, MMP2, AIM2, SLC29A1, MPRIP, RIPK4, LUC7L3, AKAP8L, EXT1, KLC1,
MET, RBFOX2, AKR1C1, SLIT2, UBR4, SKIC2, PIEZO2, VPS72, NDNF, SDC3, SMARCA4, KLF5, FZD2, NDUFS2, C4BPA, XPO7, ENAH, ARNT2, GTSE1, P4HB, FAM13A, FASN, SRRT, RUNX3, SRD5A1,
PAEP, LPCAT1, DAAM2, PFKM, HNRNPH3, PLCB3, CXCL11, ACACA, CGA, NUMA1, GSDME, FBXO28, YTHDF1, WDR13, VCP, TFAP2A, ITPR3, EDF1, AKT1, USP7, CALML5, IDO1, NSFL1C, DKC1, SDC1,
LMNA, ZMYND8, ZW10, DFFA, LONP1, EXOSC10, SEPTIN2, SRM, FOXF1, ZNF638, MN1, STUB1, PLEKHA5, KIF3B, HDAC6, EMP3, SLC22A1, POGK, PMEL, IDH3B, PIAS3, HK1, CCL19, CXCL14, BST2,
C1QA, GUSBP3, DVL1, YY1AP1, RPL10, MTUS1, PRKCZ, SLTM, TNS3, BAG1, RPS6KA5, ZNF160, PMF1, UBAP2L, EXOC7, STIP1, VKORC1, ARHGEF12, PYGL, PSMC5, RAPSN, CLGN, CYP2C8, SCRIB, GGA1,
USP21, POU2AF1, TNFRSF17, PRKAR1A, PIK3C2B, L1CAM, PODXL, ITGA3, CDK5RAP3, NUP62, TNFAIP2, CTSA, TPD52, MICALL1, EIF3L, IGSF3, PPIE, TXLNA, GPR161, SCGB1D2, NAP1L4, STEAP3, ZKSCAN1, EIF6, EIF4G3,
MCM3, CHERP, IRAK1, CENPB, CDA, DSC1, NFKBIE, FUS, IGF1, BTBD3, PMM2, LRIG1, BABAM1, COL6A2, TNFRSF10B, CDC25B, TYMP, IPO9, SETBP1, HNRNPD, NKX3-1, DNAAF5, XRCC6, C9, BYSL,
CKAP4, DST, SLC43A3, PDGFD, SLCO1B3, SUPT16H, U2AF2, HDC, NR2F6, SUPV3L1, EPHX1, UPF3A, EIF4H, KEAP1, CYP2A6, HSD17B2, PFKL, NSD2, CHD4, INPPL1, BPHL, GARS1, ASCC2, SMTN

Link: https://ncbi.nlm.nih.gov/gene/120
